# GSTZ1

Organism: Homo sapiens
Source: Harmonizome dataset CM4AI KOLF21J CRISPRi Gene Perturbation Atlas
Set type: gene perturbation
Association: gene-gene perturbation associations by differential expression of gene A following perturbation of gene B
Measurement: gene expression by RNA-seq

glutathione S-transferase zeta 1. This gene is a member of the glutathione S-transferase (GSTs) super-family which encodes multifunctional enzymes important in the detoxification of electrophilic molecules, including carcinogens, mutagens, and several therapeutic drugs, by conjugation with glutathione. This enzyme also plays a significant role in the catabolism of phenylalanine and tyrosine. Thus defects in this enzyme may lead to severe metabolic disorders including alkaptonuria, phenylketonuria and tyrosinaemia. Several transcript variants of this gene encode multiple protein isoforms. [provided by RefSeq, Jul 2008] (NCBI Entrez Gene Database, 2954)

Increased expression (309):
NOL3, MXRA8, CDX4, PCDHA1, AGBL1, KRT86, EIF3CL, DNAAF1, ADGRD1, HLA-DOB, CEBPA, CYB561D1, CFAP43, CLDN23, RBM44, PADI2, PANX2, WNK4, AMDHD2, CNTN3, ALX4, CD1D, PARP9, TMEM200C, CEACAM19,
ITGB1BP2, CCR5AS, CCDC38, NGF, CRYZL2P-SEC16B, COLQ, LY6G6D, SLC49A3, AFG2A, IL17D, CCDC142, SLC26A9, AREL1, IQCC, LRRC8E, AFM, JUNB, TOMM20L, SPAM1, SPINK2, LRRTM2, SLC46A2, ZNF208, IFITM3, SON,
HPCAL4, RXFP1, TMEM151B, LRRC55, AIFM3, TMEM198, ZNF799, AMD1, OXTR, ZNF555, RGPD3, KCNIP2, ZNF324, EHBP1L1, MEIKIN, LRRIQ1, ADH4, CRYGN, NT5E, MANEAL, CXCL2, BRINP3, BMP8A, RAB3A, BATF,
XCL1, ASB14, SCNN1G, UQCRHL, KCNMB1, GPR26, TAL2, FBXO4, SLC23A3, HSPH1, SERF1B, B3GNT9, BNIPL, SPMIP11, RAX2, ZNF225, FRG2C, SLC1A2, TMPRSS5, TMEM196, FCMR, GATA1, SLC22A1, PRDM6, CNTN5,
LGSN, NOXA1, CASKIN1, TNFRSF11B, LINGO3, IL6ST-DT, RPS21-DT, FYB2, SMIM31, CFAP73, FNDC11, CHCT1, RTL9, CLXN, EOLA2, H3C1, CCN3, MINDY1, H2BC1, C9, ALG10B, RNF103, OAS3, SLC60A1, FOXD1,
KBTBD11, USH1G, NTRK1, GJA9, TMPRSS11D, HRH4, COL7A1, FAM90A26, COL20A1, SPOCK2, CDH6, ACHE, ZFP28, CNTFR, BDP1, ESR1, HSPB6, BMI1, GGACT, NPIPB9, SUMO4, CALCA, FPGT, BIK, LCAT,
CLDN5, ZNF280A, PROKR1, LMNB2, RNFT1, PCP4, TAS2R50, ERICH6B, TMEM61, ADAM2, TRIM58, CAGE1, PCDHGA2, PLEKHN1, IL40, IL18, SEC14L6, PCDH19, NANOGP8, TSLP, LYG2, GP1BA, EBF4, IL17REL, ACOX2,
MAGEA2B, CCDC159, SLA2, KRTAP5-11, BRDT, C2CD4B, CLIC2, RNF112, GABRB1, ZNF541, TNN, CNGB3, UNCX, NYX, TSPAN19, FTL, BHMT, CDC34, ADAM12, GBX2, WNT2, TTC29, C22orf39, ADRA2B, LIF,
GOLGA8H, GCNT3, GALNTL6, RIBC1, FLRT3, CATIP, EGR2, TEX12, SPRED1, CHRNA1, LRRC19, CFAP61, CRYBA4, GDPD3, GSTA1, SCD5, PENK, DAW1, SLC38A3, CEP128, PHOX2A, KCTD4, CTTN, ZNF487, RHOJ,
C16orf54, KIF19, LPO, AOC1, TMEM81, SCTR, HSD17B10, TMEM213, PCDHGA12, PGM2, TWIST1, SLC27A1, RAMP3, CAPG, CAP1, BMP5, TUBG1, VCX, STK31, MYL5, RNF39, PRDM1, TMEM132C, OVCH1, ZNF804B,
NR4A2, CPTP, PAGE2B, C17orf100, MYCBPAP, ACKR3, SLC51B, TMX1, MAPK8IP2, TRPM5, RAB39A, LCP1, LCP2, CARD9, ARMCX6, B4GALT2, PF4V1, IFNE, PPP1R3G, ADRA1A, CPM, GREM2, HSF4, ZNRD2, MPG,
ARPC5L, LSM4, BCAS2, PXDNL, CALB1, ZNF766, TMEM94, PIAS3, THUMPD3, PIH1D1, EPB41L2, VCL, FBLIM1, WDPCP, SNED1, PILRA, ATP10D, EEF2KMT, SNF8, COL13A1, ARSK, CTU1, PDK3, GFOD2, SYDE1,
APCDD1L, ANKRD42, WASHC5, L3MBTL3, LUZP1, PKDCC, MDK, TMEM143, DMWD

Decreased expression (140):
SCOC, ID4, IL17RB, ENPP5, PEX7, ZNF177, DNAJC18, GABRG2, ENHO, TBC1D17, CNPPD1, CEP55, LRRN1, TOGARAM2, PSMB8, TBCC, KIAA1217, NDUFA7, UCP3, NINJ2, ANKEF1, TRPC3, CHD7, PKD1L2, PDLIM3,
ZDHHC5, CWC15, NOL7, MX1, H2BC10, TRA2A, PMFBP1, CCT6B, PGAP1, GCSH, PKN2, CPSF2, DGKG, POPDC1, KTI12, RBM43, KRABD4, ASIC1, POU2F3, RASD2, RAB30, TMPRSS2, CEP170B, YIPF4, ECPAS,
SLC10A1, PLCB4, AP5S1, CDH7, RNF213, CRAT, TMEM14B, HABP4, TSSK3, ACMSD, NXPE3, IL7, SYVN1, CFAP92, VWA1, SRGAP2C, YAF2, ULK3, G0S2, HTR2B, LSMEM2, CYP46A1, FUZ, FNDC5, PHLDA2,
TOM1L2, TECPR1, C2CD4C, KRTCAP3, PARD3, GNL3L, TMEM64, DUOX1, RELT, KBTBD8, SETMAR, FBXL14, SYT4, DDI2, CRELD1, TNMD, CACNA2D2, C18orf54, RAPGEF3, KLHDC8A, RNF207, ANKRD36, AGAP5, GNMT, GXYLT2,
INPP1, VCF2, SOBP, POMGNT2, CHKB, POLD1, DNA2, MRPL47, GADD45A, DRG1, HGSNAT, ZNF777, AQP11, GALNT10, ATXN1L, TMCO6, PSEN2, TSPAN7, FBXL13, HDAC6, ABHD4, RPL27, PDE8B, TPBG, BAZ1B,
COX16, CEP152, ASIP, WDR54, FBXL4, COPA, VANGL1, ATG10, CD81, COMMD1, TMEM167A, RPL21, FBXL3, CHST10, ATF6
